Experiment: EHF SIRNA HBE HUMAN GSE85402 RNASEQ UP
Species: Homo sapiens
Database: ChEA3 benchmark signatures
Content: genes that go up after a single transcription factor is knocked out, knocked down or overexpressed (GEO study)

Genes (320):
OGDH, ADRB2, AHNAK2, WNT4, SPTAN1, DHCR7, CLUH, ETS2, HSPB1, SYNE2, CD81, MICALL1, TENT5B, OAZ1, LGALS1, ACACA, SLC16A3, GLTP, TAPBP, LAMP1, RPL38, LMNB2, NFIC, NBL1, MT1X,
IL6R, FTL, TUBA1B, GPX2, MT-CO3, MTATP6P1, ST14, PLEC, BSG, INPP5D, ALDOA, SRRM2, GAPDH, POLR2A, FBLN1, EMP2, MXRA5, PLXNB1, FLNB, ECM1, WNK1, LAMC1, ACTN4, RABAC1, SERPINB2,
SBF1, DMKN, RNF213, ITPR3, FOSL2, TOP2A, TIMP3, JUP, GALNT2, ACTB, PRRC2B, RPS11, LGR4, NHSL3, SACK1H, HSP90AA1, ARRDC4, FKBP8, HOPX, TRIM29, ABCA2, MT-ATP6, PLXNB2, CROCC, CNOT12,
TPM3, ALDH3A1, FXYD3, SLC2A1, PKP1, EPAS1, SPRR1B, SLC44A2, NUMA1, COL7A1, INSIG1, RPS28P7, RRM2, DDR1, PSCA, PRPF8, EIF4G1, PIEZO1, TUBB4B, TNS4, PDCD4, TAGLN2, CD24, KRT17, HSPG2,
RPS2, UBA1, FADS2, MZT2A, RABL6, CRNN, HUWE1, CBX5, NQO1, MKI67, MT1E, PFN1, RPS28, SELENON, TUBA4A, POLR2L, KHNYN, GRN, ZMIZ1, CHCHD2, NBEAL2, YBX3, ITGA6, PGD, CXCL14,
EIF4G2, SDC1, CELSR2, PRRC2A, PTGFRN, XYLT2, ACSS2, RXRA, ARF1, LDLR, RHCG, G6PD, SLC22A5, TMEM123, SLC22A23, AMOTL1, LYPD3, KRT10, WASF2, GPX1, BICD2, RPS5, EEF2, RPL28, FURIN,
ATP5F1D, EPPK1, NOTCH3, NOTCH1, ATP1A1, PTBP1, FZR1, GCN1, RPL18A, SLC25A39, ACLY, RPS14, GRINA, QSOX1, GAS1, TSPAN14, TOLLIP, KRT6A, IDI1, ID3, CTSD, ITGA3, AGRN, DSC3, NDST1,
PFKL, RPL37, CYP51A1, TSPAN7, GM2A, H3-3A, MT-ND1, HIPK2, RPLP2, TLN1, H2AC18, COXFA4L2, SPINT2, UPF1, S100A10, SREBF1, ABCC1, GSTP1, YWHAZ, ADAM15, AP1B1, TXNIP, RPL35, AQP3, MZT2B,
MVD, FLNA, GPC1, KRT6B, FGFR3, LDHA, TUBB2A, CELSR1, SEMA3F, MVP, AKR1C1, DHCR24, CBR1, SERPINB5, DUOX1, NECTIN1, PPL, MYL6, CAPN1, DSG3, AHNAK, CDC42EP4, IGF2R, DYNC1H1, RAB1B,
ANLN, POLR2J3, LAMA5, PEDS1-UBE2V1, DAG1, LMF2, LRRC8A, RPS16, ALDH3A2, PRDX1, MPRIP, YWHAQ, MYH7B, VILL, KRT13, GNAS, SON, KRT16, KRT14, TUBA1C, SERPINB3, IGFBP3, PKP3, PITPNM3, HDLBP,
SUN2, UBA52, RPS21, HMGCS1, CALM1, SERF2, TECR, TNFRSF21, AKR1C2, MYH9, MTSS2, S100A2, BLTP2, UPK3BL1, SPRR1A, RPS19, KRT4, LSS, CPM, SACK1F, S100A9, MT-ATP8, HMGCR, PRKDC, NUCKS1,
TOM1L2, ZSWIM8, SMARCA4, CKB, RAPGEFL1, LMNA, TTYH3, EPHB6, CDC42BPB, LRATD1, COL17A1, MYO18A, ABLIM1, RPS27, RPL36, NCS1, FDFT1, DSP, KRT8, EVPL, OLFML2A, RPS15, MT-ND3, CFL1, PPDPF,
SNRNP200, S100A11, SPRR3, MT-ND2, SCRIB, RPL18, NCOR2, PDXK, SREBF2, PGAM4, AKR1B10, SPTBN2, KIF1C, PTPRF, CSTA, DST, FAT2, NDUFA13, H6PD, MSMO1
